Organism: Homo sapiens
Source: Enrichr library LINCS L1000 CRISPR KO Consensus Sigs
Set type: genes differentially expressed after knockdown, knockout, mutation or overexpression of the named gene
Resource: https://maayanlab.cloud/sigcom-lincs/#/Download

Up-regulated or higher (243):
CPS1, TFF1, SFRP1, XPO7, CEACAM6, ATP6AP1, CASP10, TAF15, ADAR, AFF1, VCL, VCP, MSL1, PAN2, UNC13B, PCGF2, CSGALNACT1, PDIA3, MAVS, FGR, MAP3K4, SLTM, ATP1A1, AHNAK, SUCLG2,
ABAT, FKBP10, CSAD, LY75, ATP6V0E2, MTUS1, GZMA, MAN1C1, MLPH, MEPCE, NDRG3, ZC3H11A, RERE, DAG1, NES, GALNT12, SLC4A4, AGR2, COL7A1, QTRT1, CAD, TPP1, FLNA, GOLGA8H, MLEC,
IRS2, FBP1, OLFM4, CENPF, JCHAIN, PIP4K2B, DDX17, NUCKS1, PILRB, SPG7, RNF167, SMARCC2, MYBL1, JADE2, NPIPA1, CBX5, CD40, FUS, HNRNPA1, AQP3, SPG11, HNRNPH3, OS9, LRIG1, CCNL2,
NBPF10, MORC2, KYNU, LAMA5, SLC7A8, PFKL, TPCN1, SLC35E2B, FASN, PPP3CA, ACACA, NCOR2, UPF3B, SIDT2, LANCL1, L1CAM, PRMT1, IRS1, NTRK2, GOLGA8A, DNM1, NELL2, KIF18B, TCIM, TM9SF3,
SOCS1, ZNF768, CLSTN1, KANK2, NR2F2, TBCD, CS, TIMELESS, GUSB, MTHFD1, PLAC8, SOBP, TARP, BAZ1B, COPZ1, XPC, G6PD, MMP7, GPD1L, UPF3A, ACP5, PLXNB2, LRBA, LDLRAP1, CDK5RAP3,
PRKCA, SYNE2, RRBP1, ANXA6, PACSIN2, TGFB1, TARBP1, PRKCSH, KIF20A, ACOT7, RRS1, LIG1, NFATC3, RXRA, CDC25B, EIF4G3, PTCH1, BTN3A2, CAPNS1, CLIP2, PNPLA6, CST3, C2CD5, CDH1, TGM2,
ABCA3, BCAS3, SORD, ESRP2, NETO2, ADARB1, BST2, ATP8A1, NLGN4X, EXOC7, HLA-DMB, HMG20B, SSBP2, SLC38A10, RUNX3, MACF1, FOXM1, EPHB2, SYNGR3, LGALS1, SERPINB4, PIEZO1, NOTCH2, ACADVL, PLCB3,
RHOBTB3, TKT, ERAP2, PGD, IGFBP4, AKR7A2, CDC42BPB, UBE2S, GALNT7, USP7, SLC24A3, CCNF, SRGAP2, TTC3, APMAP, CYTH1, INPP4A, PRPF19, NUP188, SRRM2, REPIN1, NUCB1, EIF2AK1, NLRP2, SETD5,
NSF, COPS7A, CCDC47, CTDNEP1, RNPEP, LY6E, LUC7L3, PFKM, DMXL2, APOBEC3B, MBOAT7, ENO2, METRN, ABCA2, TBL1X, PBX1, TFAP2C, P4HB, TAPBP, SORL1, MPPED2, GANAB, LPCAT1, PLK1, RAD23B,
NEFH, NAV2, DNAJA3, ZDHHC11, GLG1, PCYOX1L, SLCO1B3, TRIM37, SLC5A6, CD96, SF3B3, GABBR1, SEC14L1, IL2RG, CCL5, HDAC6, FIS1, AGRN

Down-regulated or lower (248):
AAMDC, ABCB1, ABHD17B, ACSL4, ACTA2, ADAMTS1, ADH1B, ADIRF, ADM, AGT, AHR, AKIRIN1, AKR1C1, AKR1C2, AKR1C3, ANGPT1, ANPEP, ANXA1, ARHGAP32, ARMCX1, ASS1, ATF3, ATP5MG, ATP8B1, AZIN1,
B3GNT2, BBOX1, BEX4, BTG3, CAPZA2, CASP2, CAVIN3, CCDC90B, CCL20, CCN2, CCNA1, CCND2, CD200, CD52, CD59, CDKN1A, CEBPG, CEMIP, CGRRF1, CHAC1, CHIC2, CHORDC1, CKS2, CLDN10, CLIC5,
CLNS1A, COL11A1, COMMD8, COMP, COQ10B, COX7A1, CRIPT, CRYAB, CTBS, CTSD, CTSZ, CXADR, CXCL8, CYP17A1, DAB2, DCN, DDA1, DEPTOR, DNAJB4, DNAJB9, DNMT3A, DOK5, DSP, DUSP1, EAPP,
EIF2S3, ELOC, EMX2, ENPP2, EVI2A, EVI5, F2RL1, FABP5, FHL1, FN1, FOLR1, FST, GADD45A, GATA6, GJA1, GLRX3, GMFB, GMFG, GNAI1, GNG11, GOLT1B, GPNMB, GPR137B, GPX1, GSTO1,
GTF2B, HEBP2, HIGD1A, HMOX1, HPGDS, HSPA1A, HSPB7, HTRA1, IFNGR1, INHBA, ISG20, KCNE4, KHDRBS3, KLF6, KLHL24, KLK10, KLK5, KRT14, KRT19, KRT23, KRT5, LGALS3, LOXL1, LSM1, LY96,
LYRM4, MAFF, MAMLD1, MAN1A1, MAP1LC3B, MED21, MED28, MED7, MFAP5, MINDY3, MME, MOB4, MPC2, MRPL13, MRPL18, MRPL48, MRS2, MT1H, MYCBP, MYL2, MYO1B, NAT1, NFU1, NINJ2, NME5,
NNMT, NRBF2, NREP, OGFRL1, PAK1, PCK1, PCOLCE2, PDCD10, PECR, PELI1, PERP, PFDN4, PHYH, PKP2, PLIN3, PMAIP1, POLR2K, POSTN, PPP1R16B, PPP1R3C, PTHLH, RAB32, RAMP1, RAP1B, RARRES2,
RBM3, RBP4, RGS4, RIOK3, RP2, RPS4Y1, RSL24D1, RUBCNL, S100A7, SAR1B, SCGB1D2, SCGB2A1, SCRG1, SDHD, SELENOF, SELENOP, SELENOT, SERPINB2, SERPINF1, SERPING1, SH3BGR, SH3GLB1, SKAP2, SLC38A1, SLC7A11,
SLIT3, SNAI2, SNRPG, SNX7, SOSTDC1, SPON1, SSPN, SSR3, SST, STAT3, SUGCT, SULF1, TAGLN, TANK, TGIF1, THBS1, THBS2, TIGAR, TIMM8B, TIMP3, TMEM126B, TMEM14B, TMEM267, TMEM47, TMEM70,
TNFRSF11B, TOX, TPD52L1, TPM4, TUBB2A, TXNDC9, UBE2B, UFD1, UGT2A3, VAMP5, VCAN, YIPF5, ZNF136, ZNF195, ZNF415, ZNF426, ZNF43, ZNF430, ZNF665, ZNF706, ZNF91, ZNF93, ZNHIT3

Set: RASGRP4
